celecoxib-252
Homo sapiens, Harmonizome dataset CMAP Signatures of Differentially Expressed Genes for Small Molecules

Set type: small molecule perturbation
Association: gene-small molecule associations by differential expression of gene following small molecule perturbation
Measurement: gene expression by microarray

Increased expression (97):
- DUS2 (dihydrouridine synthase 2)
- BORCS6 (BLOC-1 related complex subunit 6)
- TSPAN32 (tetraspanin 32)
- ACAN (aggrecan)
- CLEC4E (C-type lectin domain family 4 member E)
- TOP3A (DNA topoisomerase III alpha)
- ACADS (acyl-CoA dehydrogenase short chain)
- ASIC3 (acid sensing ion channel subunit 3)
- NUDT4 (nudix hydrolase 4)
- HPX (hemopexin)
- SLC30A5 (solute carrier family 30 member 5)
- AQP8 (aquaporin 8)
- BHMT (betaine--homocysteine S-methyltransferase)
- DELE1 (DAP3 binding cell death enhancer 1)
- BMAL1 (basic helix-loop-helix ARNT like 1)
- TM7SF3 (transmembrane 7 superfamily member 3)
- RNASE3 (ribonuclease A family member 3)
- GLS2 (glutaminase 2)
- NUDT2 (nudix hydrolase 2)
- HRH1 (histamine receptor H1)
- GAL3ST4 (galactose-3-O-sulfotransferase 4)
- ZNF3 (zinc finger protein 3)
- MLXIPL (MLX interacting protein like)
- PCDHB8 (protocadherin beta 8)
- IL5RA (interleukin 5 receptor subunit alpha)
- TM4SF1 (transmembrane 4 L six family member 1)
- CCN3 (cellular communication network factor 3)
- EMX1 (empty spiracles homeobox 1)
- ABLIM3 (actin binding LIM protein family member 3)
- SGSH (N-sulfoglucosamine sulfohydrolase)
- PPIL2 (peptidylprolyl isomerase like 2)
- MGC2889 (uncharacterized protein MGC2889)
- LMTK2 (lemur tail kinase 2)
- TRAFD1 (TRAF-type zinc finger domain containing 1)
- MT1G (metallothionein 1G)
- ARHGAP35 (Rho GTPase activating protein 35)
- EPOR (erythropoietin receptor)
- DOK3 (docking protein 3)
- GPR135 (G protein-coupled receptor 135)
- TMEM161A (transmembrane protein 161A)
- RNF41 (ring finger protein 41)
- MINDY3 (MINDY lysine 48 deubiquitinase 3)
- AK1 (adenylate kinase 1)
- TM4SF5 (transmembrane 4 L six family member 5)
- QTRT1 (queuine tRNA-ribosyltransferase catalytic subunit 1)
- AGFG2 (ArfGAP with FG repeats 2)
- KLHL35 (kelch like family member 35)
- PLXNB3 (plexin B3)
- FCGR1BP (Fc gamma receptor Ib, pseudogene)
- RANBP10 (RAN binding protein 10)
- SMCHD1 (structural maintenance of chromosomes flexible hinge domain containing 1)
- TMEM70 (transmembrane protein 70)
- LUZP1 (leucine zipper protein 1)
- IFIT5 (interferon induced protein with tetratricopeptide repeats 5)
- PCYT1B (phosphate cytidylyltransferase 1B, choline)
- CST4 (cystatin S)
- TRMT2A (tRNA methyltransferase 2A)
- FGR (FGR proto-oncogene, Src family tyrosine kinase)
- FXYD6 (FXYD domain containing ion transport regulator 6)
- CHRM2 (cholinergic receptor muscarinic 2)
- LIAS (lipoic acid synthetase)
- PRKACG (protein kinase cAMP-activated catalytic subunit gamma)
- FXR2 (FMR1 autosomal homolog 2)
- SLC66A3 (solute carrier family 66 member 3)
- NNAT (neuronatin)
- ALPK1 (alpha kinase 1)
- MN1 (MN1 proto-oncogene, transcriptional regulator)
- MTMR2 (myotubularin related protein 2)
- WIPF1 (WAS/WASL interacting protein family member 1)
- USP20 (ubiquitin specific peptidase 20)
- STAB2 (stabilin 2)
- IKZF2 (IKAROS family zinc finger 2)
- PNOC (prepronociceptin)
- ESPN (espin)
- ATXN8OS (ATXN8 opposite strand lncRNA)
- NCOR2 (nuclear receptor corepressor 2)
- TNS1 (tensin 1)
- RB1 (RB transcriptional corepressor 1)
- AXIN1 (axin 1)
- HNF1A (HNF1 homeobox A)
- CDC42EP3 (CDC42 effector protein 3)
- PAX1 (paired box 1)
- SEMA3B (semaphorin 3B)
- MAPK8 (mitogen-activated protein kinase 8)
- RPL14 (ribosomal protein L14)
- TBCD (tubulin folding cofactor D)
- WDR1 (WD repeat domain 1)
- DYSF (dysferlin)
- KHDRBS2 (KH RNA binding domain containing, signal transduction associated 2)
- ITPR2 (inositol 1,4,5-trisphosphate receptor type 2)
- PPP1R10 (protein phosphatase 1 regulatory subunit 10)
- PTK6 (protein tyrosine kinase 6)
- GNB1L (G protein subunit beta 1 like)
- HTR4 (5-hydroxytryptamine receptor 4)
- GRIP2 (glutamate receptor interacting protein 2)
- GLDC (glycine decarboxylase)
- ARSF (arylsulfatase F)

Decreased expression (99):
ALOX15, TMSB4Y, RNF141, ADAMTSL4, NPPB, TNFRSF13B, FTCD, CPA3, HERC3, OR7E47P, PRMT8, EGR2, ISL1, GABRB2, ALDH2, SMARCAL1, DUX1, CRNN, F3, FAM110B, SLC16A10, ZNF623, CD79A, GALNT12, CLEC7A,
PAX4, GSTT1, KIR3DL1, ZNF516, LY6G6D, GUCA1B, PIEZO2, MS4A6A, PCOTH, PRF1, LOC441601, POU5F1B, CD180, APOBEC3C, KLHL36, GLMN, DIO3, AMELY, DHRS9, VN1R1, PRDM14, FKBP10, SND1-IT1, OR1G1, MTRF1,
PTPRT, MXRA5, MOGAT2, LHX1, UGT8, ATXN2, ZBTB44, EPX, MAGOHB, DNASE1L2, FGF6, RDH5, DRP2, OLFML2B, ZNF23, LOC100127972, PRR4, CCDC81, CAV3, CHGA, KIFAP3, FAM110D, LENEP, SAMHD1, KIR3DS1,
CMKLR2, VPS50, SERPINB10, SERPINA6, HCRTR2, TMEM176A, EHHADH, ADGRE5, ROBO1, DUSP22, IFIT3, S100A7, MTERF4, VPS39, CLEC2B, CDK3, PGBD5, SATB1, PKD2L1, MOB3B, ZKSCAN4, KLHDC8A, AZI2, OR1D2
